# LJP005 A549 24H-geldanamycin-1.11

Organism: Homo sapiens
Source: Enrichr library LINCS L1000 Chem Pert
Set type: genes differentially expressed after treatment with a drug or compound
Resource: https://clue.io/

Up-regulated or higher (99):
AGT, KLHDC10, SLC1A3, NDRG1, H1-2, SCPEP1, NFIL3, CSRP2, RAB9A, DRC9, ST13, PLPP3, HMOX1, GUSBP11, BHLHE41, ANGPT1, AZGP1, FXR1, GATA2, CBLB, P4HA2, KRT19, PAGE4, MAP7, CRIM1,
SPINK2, CCNB1IP1, IL32, FAM117A, HSPB8, SELENOP, RNPEP, GATA3, CLDN8, GADD45B, CHI3L2, GSDME, DNAJB6, FBLN1, PTN, TF, EIF4B, KLHL24, TTC39A, SH3BP5, CGA, FOLR1, TCF4, PDZK1, MXI1,
ECHDC2, STAT6, LTF, IGL, CA12, HSPA1A, LY6D, TNNC1, S100A10, CDK19, P4HA1, BBOX1, SLC11A2, CES1, KRT5, CAT, DPP4, FAM30A, WSB1, GABRP, ANOS1, DHDDS, HOXA5, CX3CL1, GOLPH3,
KLK5, LBH, EGFR, OPTN, FZD7, CHI3L1, CLU, DUSP14, CXCL13, RBM47, GLUL, SOD2, RBKS, FUCA1, PDZK1IP1, KRT13, FOSL2, QPRT, RARRES1, PROM1, CRYAB, ARHGEF12, MAOA, PRUNE1

Down-regulated or lower (78):
- TUBB6 (tubulin beta 6 class V)
- MAL (mal, T cell differentiation protein (MAL blood group))
- INHBA (inhibin subunit beta A)
- CCDC85B (coiled-coil domain containing 85B)
- SERPINE2 (serpin family E member 2)
- C7 (complement C7)
- PDGFRA (platelet derived growth factor receptor alpha)
- ATP6V0B (ATPase H+ transporting V0 subunit b)
- ASRGL1 (asparaginase and isoaspartyl peptidase 1)
- SDF2L1 (stromal cell derived factor 2 like 1)
- CCN1 (cellular communication network factor 1)
- MCUB (mitochondrial calcium uniporter dominant negative subunit beta)
- PXMP2 (peroxisomal membrane protein 2)
- FOSL1 (FOS like 1, AP-1 transcription factor subunit)
- DKK1 (dickkopf Wnt signaling pathway inhibitor 1)
- TGFBI (transforming growth factor beta induced)
- ADRB2 (adrenoceptor beta 2)
- RFC5 (replication factor C subunit 5)
- CDCA4 (cell division cycle associated 4)
- DUSP6 (dual specificity phosphatase 6)
- ETV1 (ETS variant transcription factor 1)
- MSLN (mesothelin)
- HELLS (helicase, lymphoid specific)
- GREM1 (gremlin 1, DAN family BMP antagonist)
- EPHB2 (EPH receptor B2)
- IER2 (immediate early response 2)
- THBS1 (thrombospondin 1)
- ALCAM (activated leukocyte cell adhesion molecule)
- UBR7 (ubiquitin protein ligase E3 component n-recognin 7)
- THBD (thrombomodulin)
- PLP2 (proteolipid protein 2)
- PLAU (plasminogen activator, urokinase)
- STK17A (serine/threonine kinase 17a)
- EIF5A (eukaryotic translation initiation factor 5A)
- TFPI (tissue factor pathway inhibitor)
- AMIGO2 (adhesion molecule with Ig like domain 2)
- SLC20A1 (solute carrier family 20 member 1)
- MTHFD1 (methylenetetrahydrofolate dehydrogenase, cyclohydrolase and formyltetrahydrofolate synthetase 1)
- PTGS2 (prostaglandin-endoperoxide synthase 2)
- DDX10 (DEAD-box helicase 10)
- TNC (tenascin C)
- SPRED2 (sprouty related EVH1 domain containing 2)
- NT5E (5'-nucleotidase ecto)
- SULF1 (sulfatase 1)
- CFD (complement factor D)
- KYNU (kynureninase)
- PRKCA (protein kinase C alpha)
- IER3 (immediate early response 3)
- ID1 (inhibitor of DNA binding 1)
- WSB2 (WD repeat and SOCS box containing 2)
- BRCA1 (BRCA1 DNA repair associated)
- MCL1 (MCL1 apoptosis regulator, BCL2 family member)
- RRM2 (ribonucleotide reductase regulatory subunit M2)
- CHMP6 (charged multivesicular body protein 6)
- MMD (monocyte to macrophage differentiation associated)
- IGFBP5 (insulin like growth factor binding protein 5)
- PHLDA2 (pleckstrin homology like domain family A member 2)
- CCNE2 (cyclin E2)
- PHLDA1 (pleckstrin homology like domain family A member 1)
- DLX2 (distal-less homeobox 2)
- SDC1 (syndecan 1)
- FKBP14 (FKBP prolyl isomerase 14)
- ALDH1A3 (aldehyde dehydrogenase 1 family member A3)
- THBS2 (thrombospondin 2)
- PPP1R14B (protein phosphatase 1 regulatory inhibitor subunit 14B)
- AXL (AXL receptor tyrosine kinase)
- TNFRSF21 (TNF receptor superfamily member 21)
- HAL (histidine ammonia-lyase)
- DHRS2 (dehydrogenase/reductase 2)
- FLRT2 (fibronectin leucine rich transmembrane protein 2)
- ELOVL1 (ELOVL fatty acid elongase 1)
- JUN (Jun proto-oncogene, AP-1 transcription factor subunit)
- PLAT (plasminogen activator, tissue type)
- CRIP2 (cysteine rich protein 2)
- INPP4B (inositol polyphosphate-4-phosphatase type II B)
- TMEM223 (transmembrane protein 223)
- ANXA1 (annexin A1)
- POLE2 (DNA polymerase epsilon 2, accessory subunit)
